Organism: Homo sapiens
Source: Enrichr library HDSigDB Human 2021
Set type: gene signatures collected for Huntington's disease research
Resource: https://www.hdinhd.org/

Genes (1128):
KCTD4, PCNP, ALPG, ACER3, PHIP, TAF1L, SMCHD1, UBE3A, MYSM1, SOCS4, IPO7, DYNC2I1, GCC2, GNPNAT1, ZNF583, GPR156, TGS1, EGFR, BCLAF1, CSPP1, NAA16, PTPRC, API5, SRSF5, SCLT1,
IL18, ZMAT2, UBE2G1, CDH19, ANP32CP, SSX4, MAGT1, CHMP1B, PRKCI, PANK3, EED, ZRANB2, ZNF518A, HMGN2, BCL2L10, UPF2, LY86, ZNF638, TAF13, UBLCP1, ZNF654, PTCHD1, SRSF10, RMI2, ATM,
ZNF333, EXPH5, ZNF281, TEKT3, DNTTIP2, ARRDC3, CWC27, PIK3R3, ZMPSTE24, VAMP4, PAIP1, SSX5, SNRPD1, PRP4K, TMA7, BRK1, ACVR2A, RBM26, DRAP1, COA5, KIF5B, RALA, PPM1N, TMEM209, CFH,
MS4A6A, PTGES3, NDUFS1, MOAP1, ANK1, GOLGA7, PDIA3, KCNMA1, STRBP, SLC6A12, ETAA1, EDEM3, URM1, DESI2, DNAJA1, SETSIP, ZC3H8, TRIT1, RNF113A, SLC6A15, NSRP1, MAP3K2, MYOZ1, PIK3R1, CCDC50,
PRPF40A, POU2F3, SNRPE, LMOD1, HAUS2, DHX9, RAB28, GTPBP4, AKAP17A, SET, TMEM126B, HNRNPDL, TXNL1, DCUN1D5, FYB1, SIRT1, MTERF1, MET, TRAPPC6B, TERB1, KCTD9, NDUFAF1, IL1RN, NSA2, PIGN,
FMR1, ADSS2, KIDINS220, HSPA9, PPP1R9A, ELOC, MS4A6E, SH3BGR, CFAP36, UFL1, CENPC, CA5A, CNOT7, OPCML, TMA7B, ZNF708, TMX4, ZNF665, TSR1, FRMD3, TIAL1, SMARCAD1, PMP2, CNFN, MBTPS2,
PAFAH1B2, SEPTIN7, RUFY2, SUCLA2, MNDA, CEP83, ZNF836, MAGEA9, ZMYM5, ARL5A, ZNF597, ZFP82, DNAJC2, CHCHD7, BRIX1, MPHOSPH8, UBXN2A, STAG1, SSX2B, METAP2, ARL8B, CARNMT1, CUL3, TMEM168, BCLAF3,
MORF4L1, TRMT10C, SPCS3, YTHDC1, ZNF595, CHORDC1, STRN3, TMEM70, UBE2NL, DDX52, UBE2K, IFT74, RBMX2, ALKBH8, ZNF445, F8, ALPP, ACOT9, EPHA8, RAB18, ANAPC16, QTRT2, HACD2, NCK1, GNAO1,
CCDC66, ATG10, UTP18, SNRNP48, ZNF160, CWF19L2, ME2, FRA10AC1, SLC6A20, TPR, CALM3, ZNF25, ZUP1, AZI2, HDAC2, CSF3, DENND10, ESF1, SH2D5, TOPORS, SHLD2, NAP1L1, TMEM236, NELL2, EZH2,
TXLNG, UBE2Q2, SSX3, MSR1, PSIP1, GXYLT1, PPP3R1, KSR2, SOS1, DUSP9, LPGAT1, VPS45, ETFRF1, NKAIN2, ZHX1, SMC4, UBE2D2, POLK, MAGEA1, RPL36AL, YWHAH, PNPT1, PIN4, TENT2, UPF3B,
ARHGAP5, CSDE1, TAF15, POLR2K, RYR3, TMEM87B, ATP11C, NIPBL, STT3A, PLS3, DCTN5, ARMCX3, SAMTOR, DENND10P1, EIF1AY, KLHL28, TRIM44, METTL18, MKLN1, COQ10B, ITGB3BP, SLCO4A1, ATP5MK, PTMS, SMARCA1,
KBTBD8, LIPH, HDX, MRPS23, PAFAH1B1, ROCK1, MAGEA8, LIPA, KCNJ16, OR52B2, MAGEA6, NEXN, EIF5, BCHE, RSRC2, ATAD1, H1-1, CCR2, FNBP1L, WASHC4, ZNF136, RNASEL, MAGEA9B, FKBP14, CETN3,
FGF17, RYR2, VCPIP1, MAD2L1, SEC11A, SSX9P, ASPM, ANKRD12, NRSN2, TERT, UFM1, GPATCH11, STAG2, CPSF6, ZNF471, CCDC17, HNRNPH2, CD200R1, NEMF, CAPN7, AMER1, SLC13A5, RFPL2, CSRNP3, TP53INP1,
ATP4B, ZNF718, PLA2G4A, GPR61, SSX6P, ANAPC13, USP9Y, MKX, LAS1L, GTF2E2, SSX1, THOC7, DEK, PCLO, CASP5, CXCL11, GNL3, PNN, ATP11B, F9, ZNF880, MRPS18C, PRPF38B, FRG1, CD200R1L,
SNAP23, RRM2B, DIAPH2, ODR4, DDX3X, IMMP1L, HNRNPD, TRNT1, ICE2, CDK11B, TAS1R3, CYP39A1, TOP2B, TRIM13, PHEX, ZNF800, C1GALT1, NPPA, ABRACL, HMGB1, TMEM45A, TXNDC9, MAGEA4, ARHGAP12, ACTR6,
SLC6A19, DDX3Y, BRMS1L, VBP1, USP47, WDR20, GHR, YES1, RNPC3, LIN9, SUB1, CASP1, OTOR, FKBP7, SMARCA5, CERT1, XRN1, RAMACL, CCDC25, PRELID2, SYNCRIP, ZBTB41, ZNF600, NDC80, GLIPR1L2,
ZNF107, CCDC7, SLC4A1AP, IER3IP1, EIF5B, APPL1, PPWD1, HDGFL3, ARL6IP1, SLC2A6, SPAST, CACNA1F, SCRN3, COX20, ZNF99, GPR141BP, METTL14, APOBR, CCDC47, MTHFS, ZNF728, ZNF780A, SLC24A5, ZNF180, DNAJA2,
SLF1, DRC8, TBPL1, ZNF322, CUL4B, TBC1D8B, PCDHA7, DYNC2H1, SCRG1, BET1, ZNF716, ANP32A, CCL22, CBX5, FUNDC2, MARCO, KLHL6, ROCK2, MTF2, CMC1, MEDAG, FASTKD5, MUC19, NXF2, CETN2,
BRD10, TAF3, MAGEA2B, KRCC1, PTEN, MATR3, PRPF39, MAGEA10, IFIT1, ATP6V1D, MBIP, GIN1, FAR1, WAPL, SMARCA2, AHSA2P, DCUN1D1, EEA1, NDUFV2, MEGF11, BOLA3, MAGEA12, RNF2, DDX60, RFESD,
ARHGAP15, LYRM7, CST9, CNEP1R1, MAN1A1, FKBP3, ADAM32, ANP32B, HAVCR2, NFAT5, LSS, LRIF1, MDM4, SSX2IP, MIX23, CDC27, CPAP, NEUROD2, CDH11, KBTBD3, ANKRD2, LIPF, MRPL1, SUGT1, FANCM,
TTBK2, CEPT1, ASH1L, CCDC88A, KCNT2, ABCC12, CCDC186, VSTM2A, IFIT1B, EIF3J, PKD1L3, COPS2, RASA1, TCEAL9, SREK1, AGO3, HMGB3, CD46, FCF1, ERLEC1, IYD, SLC22A8, MTRES1, PFDN2, USP9X,
HNRNPA3, TRIM59, ATRX, MOB4, RESF1, BRWD3, HIRIP3, AUNIP, UCHL3, RAP1A, NEDD8, SNAPC5, MTDH, CHD5, RDX, CCL15, RFPL1, EXOSC9, DPM1, PHOSPHO2, NPM1, CREB1, GAN, SSX4B, ZNF729,
LAMP2, SLC35A3, RAB11A, HELLS, HAPLN2, FAM76B, ATAD2, PTGR2, CDV3, PCNA, SYCP2, LRRC66, DSEL, POT1, FAR2, HYPK, ALG11, GNG11, ERLIN1, FZD3, AP1S2, EMC7, GUF1, BBX, DFFA,
RWDD1, LRRC39, ST7L, LRRD1, PCGF3, DLG3, TECRL, EIF2S2, TMA16, NIPA2, HESX1, CCDC93, NOP58, APOO, RC3H1, NUCKS1, RTL1, CYRIA, HSD3B2, PIK3C2G, APOBEC4, BCAS2, CACYBP, ZNF117, ESX1,
CLEC4C, CSNK1A1, CPLX1, RNF168, ZFX, ZNF726, GPR75-ASB3, MPHOSPH10, RP2, UCHL5, RFPL3, HOMER2, BTF3L4, CFL2, EIF1AX, HOOK3, OFD1, IL2, HEATR9, PAF1, HNRNPU, PYHIN1, NAT8, RAB8B, DYNLT3,
SSX2, TM2D1, CDH10, ZDHHC13, CYBB, TCL1B, PIP4K2A, MPHOSPH6, GTF3C6, RNF146, NAA50, PAPOLA, DSG1, UBE2D3, BNIPL, CDC73, HAUS3, SLC25A40, GPR34, UBE2U, LY96, OR5M11, TDP2, MLLT10, HSD3B1,
MYT1L, THOC1, FBXO30, TGFBR1, DNAJB9, RRAGB, EIF2AK2, ORC4, UBE2V2, RFPL4A, ALPI, MAOA, ARID4B, DHX40, LYSMD3, NUFIP2, HLTF, EMC2, GYPE, SUMO1, STK4, MAGEA2, FGD4, ISY1, PPP4R3A,
PDCD5, TDRD12, PFKP, KRIT1, RABGAP1L, SEPTIN11, RAD50, CALHM5, CHIA, CEBPZ, HAAO, NABP1, ZCCHC13, AP3S1, YIPF6, ELL2, OTUD6B, FAM13B, EVI2B, MCEMP1, RBIS, ZNF267, CCNG1, MAPK8, TIMMDC1,
ZNHIT6, HAT1, USP37, MSH4, PAPOLG, POLR3GL, ANP32E, ZDHHC20, CD163, ZNF490, ASPN, CYREN, METTL5, DNAJC24, DZIP3, CACNG5, ODAD2, ACTR2, LLPH, FKBP5, ELOVL3, AGXT2, ZCCHC7, RAMAC, RRBP1,
RPL22, NAT8B, CLDN1, CD2AP, TMEM200A, PRIMPOL, MAP7D3, SEC63, CIMIP2A, KPNA3, APOBEC1, CCNE2, UBE2N, RAB1A, NUS1, GPR87, CASP4, PALM2AKAP2, GNAI3, HNRNPH1, DNAJB6, WWP1, ATAD5, SUZ12, ZNF90,
NAT1, TMPRSS5, CFDP1, CHMP1B2P, UBE2W, HAX1, PPIL4, XPO1, CCNC, RIF1, IK, PPP2R3C, RBM12B, MGAT4FP, DOCK2, ADAM10, EVI5, CBX1, LYRM2, YME1L1, LCP2, NUCLEOLIN, LRRCC1, CASP12, EAPP,
ZNF91, ZNF841, CST9L, SMC3, VCPKMT, SEPTIN10, PDE7A, POLR1F, ATP8B4, CNOT6, TLR7, TMEM161B, MAK16, PPP2R2A, TERF1, HSD17B12, OMG, ZC3H15, BOD1L1, LYPD6B, PHAX, KIN, VPS13A, PITPNB, GMFB,
TRPM7, SPOPL, NASP, ISY1-RAB43, PCF11, ASPH, CLEC4A, HNRNPA2B1, GYPA, MAGOH, ZNF280C, WDSUB1, RPL36A, NIPAL4, ICOS, LZTFL1, UBXN4, SLC5A4, HINT3, GDI2, ITPR1, SAP30BP, BRCC3, PPIG, IQCB1,
PCYT1A, USP7, DNAJB4, ZNF397, XIRP2, CMTM2, MTRF1L, CHRNB2, CEP70, ARPP19, CCR1, MTPN, PCM1, BBS5, KRAS, PSD2, PWWP3B, MUC6, OMD, EEF1E1, APOOL, LARP4, TUT4, SSX8P, N4BP2L2,
FAM3C, ANXA5, SGCD, XRCC4, CCL23, CALM2, AATF, MBD4, LGALS8, ZNF644, UBA3, MFAP1, STK38L, ZNF426, HMGN5, LIN7C, CCDC69, NRIP3, TCEA1, REV3L, FEM1C, ECHDC1, YIPF4, RTN4, CREBL2,
NBEAL1, NSUN6, MITD1, OSGEPL1, NDUFA5, SYCP3, GKAP1, GTPBP8, RSBN1, ZNF347, LRRC19, GATA1, WDR44, SNRPB2, SUPT16H, IMPACT, ETF1, NXF2B, MIER1, MR1, TPRKB, GOSR1, ARHGAP30, PTPN2, RPRD1A,
ZMYND12, SERINC1, CASP8AP2, ZNF878, HAUS6, NAT2, TBCK, ATP5PF, TAF1, VSIG4, MAGEA11, NAA15, CDK11A, MRC1, CDKL5, TRIP13, RC3H2, THOC2, SNX13, GMPR2, UGT1A3, UVSSA, GMPS, MGA, CCDC18,
ATG3, IL13RA1, PTPN4, TRAPPC2, EIF4E, SPCS2, NMD3, ZNF429, CELF1, TNFRSF4, TFRC, GIMAP7, LNPEP, NUCB2, PLG, ENY2, RBBP8, KIRREL2, PCMTD1, GNAQ, ASB3, ZFP37, UBA6, NDUFA1, MRPL9,
RFPL4AL1, CRNKL1, USP14, TRIM63, UGT1A4, IWS1, SSX7, PRPF31, AKAP17BP, ARHGAP19, GMNN, BTAF1, FAM111A, MCTS1, NDUFB3, MAK, GPBP1, EOMES, PIK3C2A, CREBRF, KLRB1, OSGIN2, PRTN3, GYPB, LUC7L3,
PPP4R3B, CCNO, UNC5CL, RNGTT, THUMPD1, MTERF2, ZNF208, ANKDD1B, RNF139, PCDHA9, PPP3CB, CHIT1, RASSF9, TMX3, DMXL1, POLR3G, NKAPD1, XKRX, AGPS, PAPOLB, HSPA5, CSNK1G3, SEC14L4, ERBIN, PALB2,
EIF3A, PSMB7, TNFRSF11B, ATP2B1, VPS35, CAPZA2, COX11, UQCRB, FAM32A, ZNF493, GPATCH4, CDCA8, CMPK1, BCAP29, SNRNP27, TAOK1, ZFC3H1, RPS6KB1, OR2Y1, PCGF5, QRFPR, EID3, PMS1, IDH1, RPL39L,
TTC1, SMC2, ANP32D, ANGPT1, HNRNPH3, GRSF1, MDN1, HNRNPUL2, DAPK2, L3MBTL1, RHEB, FBXO11, TATDN1, HSP90B2P, SMIM19, RNF103, ELAVL4, HNRNPR, BICD1, SSB, CD63, TOP1, PDCD10, RBM34, XPA,
OXR1, GOLM2, MAGEA3, CLGN, CST9LP1, MRPL50, PPP1CB, HIF1AN, XCR1, CCAR1, TMEM74, DEFB119, DLD, HHIP, BMPR1A, ZNF732, SARNP, KIAA1143, PMM2, PPIL3, HSP90B1, UGP2, RANBP2, RDH16, NDUFA12,
SLC25A18, HTATSF1, SCOC, AP4E1, CHGB, SUMO2, GALNT14, DNM1L, PPP1R3A, UGT1A5, AKAP14, ZC3H13, RIMBP2, PLA2G2E, SERBP1, NOL8, NKIRAS1, ALCAM, DDX4, ZNF780B, MTIF2, HSPA4, CTR9, KPNA4, SKP1,
TXNL4B, SEC62, ZCCHC8, ABRAXAS1, EXOC5, DHX15, LTO1, CYCS, ARL6, DENR, SH3YL1, CRYBA1, NCBP3, EBAG9, TTC14, MAPRE1, STYX, EPGN, BCCIP, SMC6, REXO2, WBP4, ABCE1, GPALPP1, BDP1,
MED13, MMP8, CCDC39

Set: Genes Up-Regulated In Expression In The Heart Of Mice Inducibly Expressing Celf1 For 24 H GSE56185
Study: GSE56185
